Experiment: KLF13 KD HUMAN GSE50588 CREEDSID GENE 2795 DOWN
Species: Homo sapiens
Database: ChEA3 benchmark signatures
Content: genes that go down after a single transcription factor is knocked out, knocked down or overexpressed (GEO study)

Genes (249):
ABHD8, ABRAXAS1, ACADVL, ACER3, ACOT8, ACSS2, ACTR2, ADCK2, ADI1, AHSA1, AIFM1, AIG1, AIRE, ALDOC, ALG6, ALPP, AMDHD2, AOC1, AP4B1, AP5M1, APOBEC3H, ARF3, ARPC5L, ATG4A, BCAR1,
BICD2, BLMH, BLOC1S6, BMF, BTN3A2, CAMK1, CAPN1, CAT, CBFA2T2, CBR4, CBX5, CCDC28A, CCDC69, CCNF, CCPG1, CCR2, CD84, CDC42SE2, CEP19, CFAP36, CHAF1B, CHRNA5, COG3, COMMD8, COQ8A,
CORO1C, CRTAP, CRYM, CTNS, CXXC1, CXXC4, CYB5B, CYP20A1, DCLRE1C, DDIT4L, DDX23, DDX51, DEDD2, DESI2, DMC1, DNAJB9, DNAJC1, DNAJC7, DNTTIP1, DTWD2, EAF2, EAPP, EID2B, EOMES, ERAP2,
ERCC5, ETFDH, EVI5, F13A1, FABP4, FAM107B, FAM162A, FAM89B, FASTKD5, FCSK, FDPS, FGL2, FHL2, FKBP14, GADD45A, GGH, GLIPR2, GMNN, GPI, GRWD1, GZMH, H1-2, H2AC20, H2AC6, H3-3B,
HIGD1A, HMGB2, HMOX1, HNRNPLL, HOTTIP, HPCAL1, HPS5, IFNA21, IL17RD, ITGA4, ITGAE, JADE1, KCNH6, KHDC4, KIDINS220, KLF13, L3MBTL2, LAMTOR4, LDHA, LILRB1, LILRB3, LIMA1, LINC01018, LMOD3, LRRC4C,
LRRC74BNL, LSM3, LSM6, MACROH2A2, MAGEF1, MAP7D2, MBD4, MBTPS1, MCMDC2, MDM2, MEF2C, MEPCE, MINDY1, MIR130A, MOAP1, MPPE1, MSRB1, MT1F, MT1X, MTMR14, MTMR6, MXD4, MYPOP, MZB1, NAE1,
NARF, NARS1, NCSTN, NDRG1, NDUFA10, NDUFAF7, NEUROG2, NTMT1, NXT2, OSTC, PCBP4, PCYT2, PDCD7, PFKFB4, PHF20L1, PIK3AP1, PIN4P1, PLAA, PLAAT4, PLAUR, PLCL2, PNP, POFUT1, PPP2R5D, PRKAG1,
PRKCB, PRPF19, PSORS1C1, RAB3C, RABAC1, RAD54L2, RECQL, RECQL4, RNF113A, RNF167, RPL14, RRAD, RRAS, SAMD9, SCAND1, SCPEP1, SCYL1, SELENOM, SERINC1, SERP1, SHISA5, SLC35D4, SLC38A2, SNAP23, SNF8,
SNHG9, SPATS2, SPSB3, SPTY2D1, SRPRA, STK36, SULT1A1, TATDN3, TBC1D9, TMBIM1, TMEM17, TMEM203, TMEM208, TMT1A, TNFRSF19, TOX4, TPTE2, TRIM38, TRIP12, TRMU, TRPS1, TUT7, TXN2, TXNIP, TXNL1,
TYW2, ULK1, USF1, USP1, USP49, VPS37B, WDR82, WIPI1, WNT10A, WSB2, XPC, XPNPEP3, XTBD1, YPEL3, YY1, ZNF146, ZNF394, ZNF483, ZNF549, ZNF652, ZNF691, ZNF766, ZNF830, ZNF876P
